Organism: Homo sapiens
Source: CM4AI KOLF21J CRISPRi Gene Perturbation Atlas, Harmonizome

Up-regulated genes (268):
ABCA13, ABCC12, ACP4, ACTG2, ACTN4, ACVRL1, ADAM33, ADGRD1, AIFM3, AIRE, APBB1IP, APOBEC3G, ARG1, ARHGEF28, ARMCX5-GPRASP2, ASAH2, ASCL5, ATP8B4, B4GALNT1, BARHL2, BFSP2, BID, BTBD18, C16orf86, C19orf38,
C19orf81, C6orf52, C7orf57, CACNG2, CACNG4, CALR3, CARD6, CATSPERH, CATSPERT, CCDC154, CCDC9B, CCL5, CCR4, CD164, CD34, CD53, CD86, CEBPA, CEP192, CFAP184, CHRND, CHST11, CIAO2B, CIMAP1D, CIMIP6,
CLC, CLDN2, CLDN22, CLIC5, CLPSL1, COL4A3, COL5A1, CPED1, CPLANE2, CRACDL, CRB1, CSMD3, CST1, CTSS, CYP27B1, DCAF11, DDO, DGAT2, DOC2B, DUSP10, EBF2, ECSIT, EDNRA, EPHA10, EPHB3,
EPS15L1, EXOSC3, EXOSC9, FGF9, FGL2, FIBIN, FPR3, FRG1, FXYD3, GATA4, GFAP, GNPAT, GPR101, GPRASP3, GRAPL, GRM6, GSTT4, GTSF1, H2AC21, H2BC18, HCK, HES3, HIC2, HLA-DOB, HLA-DPA1,
HNF1B, HNRNPR, HS3ST6, HSPA1L, IL11, IL2RB, IMPDH1, INAFM1, INHBC, INSL6, KASH5, KCNS1, KCNT1, KCP, KIAA2012, KLK11, KLK7, LAMP3, LCN8, LDHB, LEP, LILRA4, LILRA6, LMO7, LMX1B,
LOC122526780, LOC124903233, LRRC3, M6PR, MAG, MANEA, MAP2K6, MAPK11, MEI1, MEIS1, METTL1, MLN, MMP20, MMP3, MOB3B, MOGAT1, MPIG6B, MPZL2, MTERF1, MTHFD2L, NACA2, NEK3, NFE2, NIPAL4, NLRP13,
NMBR, NPIPA5, NPIPA9, NR4A3, NUDT19, OCSTAMP, ODAM, OLIG1, OPTC, OR10AG1, OR2A42, OR52H1, OR6A2, OSR2, OTOA, P2RY11, PARVB, PDCD1, PHF23, PKP3, PLEKHN1, PLET1, PMFBP1, PNOC, PON3,
PPP4R3B, PRDM7, PROK2, PRR7, PRSS23, PRTN3, PTGER4, PTGES3L, RAB36, RDH13, RELA, RGL4, RHOBTB3, RNF112, ROM1, ROPN1L, RTBDN, RTL9, RUFY4, SAA1, SARDH, SCNN1G, SCRT1, SELENOT, SERPINE1,
SGCB, SH2D6, SHOX, SKAP2, SLC1A7, SLC25A41, SLC35F2, SLC36A2, SLC6A17, SMIM31, SOWAHA, SPACA3, SPACA9, SPAM1, SPMIP9, SRPX, SSTR1, STAB2, STARD6, STX11, STYX, SUSD2, SWSAP1, TACR3, TAF1L,
TAL2, TBC1D10C, TBX1, TCEAL5, TCF15, TCHP, TEX13D, TG, TIGD3, TMEM132D, TMEM216, TMEM86A, TMEM88, TMPRSS11A, TMPRSS12, TPPP, TPTE, TRPC5OS, TSHZ2, TSSK6, TTC23L, TTC36, TTLL10, TUBB8, TXLNB,
UBE2R2, UCP3, ULBP1, UPK1A, USH1G, USP18, VAX2, WAS, WBP2NL, WDR87, WNT4, WT1, XCL1, ZACN, ZBTB16, ZGLP1, ZNF804B, ZNF831

Silenced gene: LRRC8D
